Set: MRM3
Species: Homo sapiens
Database: Harmonizome dataset CM4AI KOLF21J CRISPRi Gene Perturbation Atlas
Description: mitochondrial rRNA methyltransferase 3 (NCBI Entrez Gene Database, 55178)
Set type: gene perturbation
Association: gene-gene perturbation associations by differential expression of gene A following perturbation of gene B
Measurement: gene expression by RNA-seq

Increased expression (259):
OR9H1, GLRA3, MBOAT4, UGT1A8, MLANA, PAX5, TCERG1L, ASB15, SLC16A11, CA1, ANKS4B, KCNT1, CD1D, SPATA22, TTLL2, SIX6, KLHL35, PTCRA, ERAS, TMEM238L, VIT, CFAP107, MEIS1, CD5, KLHDC1,
UGT2B4, CX3CL1, PDIA2, TM4SF1, HES3, ZNF492, TMPRSS11D, RNF17, SLC6A19, GNG13, LY86, SRMS, MYBPHL, LAX1, HYAL4, TNFSF15, AZGP1, F7, TNFRSF9, TMEM71, OCSTAMP, LRRC69, VSX1, TAS2R13, AVP,
MYO1A, POSTN, SPRR1B, DEFB106B, NRAP, CYP4A11, EPB42, WT1, PAX7, FAM90A1, FOLR3, SSTR3, GFI1, OR4D9, TPBGL, SPMAP1, GBP3, LTB4R2, CEACAM5, ABCC12, PROX2, GC, DOK7, TCIM, HTR3C,
ARL14EPL, OTOF, PLG, ELFN2, CSNK2A2IP, SPATA31H1, FAM240A, IRF2-DT, H3-7, LHFPL7, DEFB131B, DIPK2B, GGTA1, PHF24, GATA6, C4orf50, APOBEC1, NHLRC4, OR1C1, CYP3A4, TEX101, DMP1, DNMT3L, CYP26C1, RAET1E,
P2RY6, C1QL2, CREB3L3, PRR18, SYT15, ACE2, ZNF683, NPIPB8, GPR85, LRRC72, FGFBP2, ABHD15, GJD2, GJD4, NTRK2, NT5C1B, KRT3, NACA2, FNDC9, KCNK4, SPEF1, MRGPRE, ZNF703, OR56A3, VAX2,
HTR1B, PHOSPHO1, POTEJ, DAND5, CARNS1, FAM25G, DLX5, CALML5, FCRL6, CHRFAM7A, SPATA9, ZBP1, HAVCR1, TPSB2, FAM177B, LMOD3, WNT7B, C16orf78, PAGE4, IL36R, CCDC179, ISL2, SCML4, NUPR1, ZNF541,
TNR, DQX1, PPP1R14D, DHH, ANKRD63, TEX19, CGB2, VPREB3, DDI1, SDSL, ETV3L, MNX1, FKBP1C, GPT, GALNTL5, TRAF3IP3, LANCL3, OR14A2, PDK4, CACNG3, ANXA2R, FXYD2, BTG4, SERPINB5, FGF6,
INSM1, WFDC10A, IDI2, SULT1C3, LGALS12, GALNT5, HMX1, TMEM132C, SLX1A, CIB3, MYADML2, CFB, BPIFC, SPHK1, SOX21, PDE4D, SMAD3, MAN2A2, RPL11, ATF7, B4GALT3, MTHFD2, ZNF84, SHISA6, CYP27A1,
FKBP15, CLHC1, FNDC7, KANK4, AKR1D1, ZFP92, SYNGR2, SRPRA, IRX3, FAM161A, SLC18A2, TSPAN17, YJU2, PPM1A, KCNJ10, MBD6, PTH2, CD300A, CYP2C18, PTPN22, COG4, GPM6A, SAP130, USP2, RNF103,
LAS1L, MRPS18B, DMTF1, DNAJC27, CCT4, ACSF3, ZNF76, DCAKD, RPL36, CBFA2T2, EPN2, ACTN2, RAB3C, PLAC9, DTX4, TBXAS1, ERV3-1-ZNF117, CNTNAP3B, PTPRQ, RPL29, FPGS, MKKS, DNAJC19, CAMKK2, NOL11,
ZNF19, MDH1, SLA2, TSC22D1, LRRTM2, NUDCD1, SSH3, DYNLT2, OLFM1

Decreased expression (103):
- EFCAB8 (EF-hand calcium binding domain 8)
- RHOV (ras homolog family member V)
- PCDHB4 (protocadherin beta 4)
- EBNA1BP2 (EBNA1 binding protein 2)
- WNT16 (Wnt family member 16)
- IFIT2 (interferon induced protein with tetratricopeptide repeats 2)
- CHAD (chondroadherin)
- TGM4 (transglutaminase 4)
- CLEC19A (C-type lectin domain containing 19A)
- NME8 (NME/NM23 family member 8)
- SLC22A9 (solute carrier family 22 member 9)
- CPLX4 (complexin 4)
- HBA1 (hemoglobin subunit alpha 1)
- PRSS36 (serine protease 36)
- CIITA (class II major histocompatibility complex transactivator)
- ASPA (aspartoacylase)
- C9orf152 (chromosome 9 open reading frame 152)
- CAPN9 (calpain 9)
- CRTAC1 (cartilage acidic protein 1)
- AICDA (activation induced cytidine deaminase)
- PCDHGA9 (protocadherin gamma subfamily A, 9)
- FNDC1 (fibronectin type III domain containing 1)
- DUSP29 (dual specificity phosphatase 29)
- ISL1 (ISL LIM homeobox 1)
- CNR2 (cannabinoid receptor 2)
- DRC1 (dynein regulatory complex subunit 1)
- PRM1 (protamine 1)
- ZNF831 (zinc finger protein 831)
- CCDC177 (coiled-coil domain containing 177)
- COA1 (cytochrome c oxidase assembly factor 1)
- EIF3A (eukaryotic translation initiation factor 3 subunit A)
- LHCGR (luteinizing hormone/choriogonadotropin receptor)
- SLC47A2 (solute carrier family 47 member 2)
- ACER3 (alkaline ceramidase 3)
- SNX21 (sorting nexin family member 21)
- GPRC5B (G protein-coupled receptor class C group 5 member B)
- BRPF3 (bromodomain and PHD finger containing 3)
- TAOK3 (TAO kinase 3)
- STYK1 (STY kinase 1)
- BLTP3B (bridge-like lipid transfer protein family member 3B)
- PMPCB (peptidase, mitochondrial processing subunit beta)
- SELENOK (selenoprotein K)
- BBOF1 (basal body orientation factor 1)
- MYO6 (myosin VI)
- BRWD3 (bromodomain and WD repeat domain containing 3)
- TBCE (tubulin folding cofactor E)
- CNOT11 (CCR4-NOT transcription complex subunit 11)
- SYT12 (synaptotagmin 12)
- CARD11 (caspase recruitment domain family member 11)
- SLCO1A2 (solute carrier organic anion transporter family member 1A2)
- FAS (Fas cell surface death receptor)
- PTGER3 (prostaglandin E receptor 3)
- ADPRH (ADP-ribosylarginine hydrolase)
- HMBOX1 (homeobox containing 1)
- FAM209B (family with sequence similarity 209 member B)
- KCTD15 (potassium channel tetramerization domain containing 15)
- KIAA1586 (KIAA1586)
- CNP (2',3'-cyclic nucleotide 3' phosphodiesterase)
- CFAP95 (cilia and flagella associated protein 95)
- ANAPC15 (anaphase promoting complex subunit 15)
- GATAD2A (GATA zinc finger domain containing 2A)
- TRIM16 (tripartite motif containing 16)
- LINS1 (lines homolog 1)
- OSBPL10 (oxysterol binding protein like 10)
- NDST2 (N-deacetylase and N-sulfotransferase 2)
- ZNF724 (zinc finger protein 724)
- PRLR (prolactin receptor)
- ATG16L2 (autophagy related 16 like 2)
- FAM161B (FAM161 centrosomal protein B)
- H4C13 (H4 clustered histone 13)
- FHL2 (four and a half LIM domains 2)
- CC2D2A (coiled-coil and C2 domain containing 2A)
- SYNPO2L (synaptopodin 2 like)
- DDX11 (DEAD/H-box helicase 11)
- OR2AG2 (olfactory receptor family 2 subfamily AG member 2)
- CENPH (centromere protein H)
- DKK2 (dickkopf Wnt signaling pathway inhibitor 2)
- CEP89 (centrosomal protein 89)
- CSTPP1 (centriolar satellite-associated tubulin polyglutamylase complex regulator 1)
- PRSS3 (serine protease 3)
- TICRR (TOPBP1 interacting checkpoint and replication regulator)
- PLIN3 (perilipin 3)
- CCDC88A (coiled-coil and HOOK domain protein 88A)
- PDE1A (phosphodiesterase 1A)
- ANO6 (anoctamin 6)
- CAPS2 (calcyphosine 2)
- DBNL (drebrin like)
- HAS3 (hyaluronan synthase 3)
- EXOSC8 (exosome component 8)
- MFSD6 (major facilitator superfamily domain containing 6)
- LANCL2 (LanC like glutathione S-transferase 2)
- MRPL54 (mitochondrial ribosomal protein L54)
- ZNF547 (zinc finger protein 547)
- FAM50B (family with sequence similarity 50 member B)
- PPP2R1A (protein phosphatase 2 scaffold subunit Aalpha)
- SYNJ2 (synaptojanin 2)
- CHN1 (chimerin 1)
- KCNIP4 (potassium voltage-gated channel interacting protein 4)
- BTN2A2 (butyrophilin subfamily 2 member A2)
- C1QL1 (complement C1q like 1)
- CDIPT (CDP-diacylglycerol--inositol 3-phosphatidyltransferase)
- ZNF557 (zinc finger protein 557)
- PCSK5 (proprotein convertase subtilisin/kexin type 5)
